6hr adapin
Rattus norvegicus, Enrichr library TG GATES 2020

Set type: genes differentially expressed in rat or human cells and tissues after a compound
Resource: https://toxico.nibiohn.go.jp/english/

Genes (297):
RGD1559600 Ctps1 Ccl4 Gemin4 Hipk3 Tspyl4 Higd1a Atcay Fkrp Frk Ppp2r2d Rell1 Cpt2 Mpp3 Nr0b2 Utp15 Tsr1 P2ry2 Nfil3 Slc25a45 Mdh1 Aspg Fbxo8 Prkaa1 Hnrnpdl
Acmsd Oxsm Slc41a3 Cd86 Wasf1 Il1r1 Pak1ip1 Foxo3 Pptc7 Abhd13 Dcn Uri1 Ell2 Coq10b Ppcs Clec14a Zkscan1 Xk Mgp Slc16a6 Gpr146 Slc49a4 Ppp3r1 Cyp7a1 Fmo3
Cd247 Pim3 Fabp5 Chmp1b Asl Pde4dip Rbm25 Nasp ALDR5 Riok3 Slc38a2 RT1-Ba Id4 Otud4 Nfrkb LOC100909928 Idi1 Abhd15 Ncald SUPT16 Slc22a19 Cnot7 Ctdp1 Adss1 Cipc
Gck Hpgds Fam117b Procr Mx1 Anks4b Ier3 Irak3 Tet3 Coa7 Fabp7 Plpp4 Psph Ifi44 Arpp19 Ctsl Gclm Gmps Sgms1 Lpl Pbrm1 Msmo1 Ppargc1a Lyrm2 Sec24b
Atrx Fsd1l Dixdc1 Tbrg4 Fmo2 Thoc5 Lepr Rgs2 Nip7 Vcpip1 Jam2 Tor3a Nceh1 Aco2 Rapgef4 Edem1 Caprin1 Tnfaip8l1 Atosa Mtmr7 Timm9 Rad17 Tat Rab40b Got1
Slc22a5 Gys2 Cpa4 Mysm1 Timm8a1 Bet1l C2h1orf162 Nr1i3 Cnn3 Mbp Mertk Msi2 Kctd3 2310002L09Rikl Ppm1k Cd22 Por Slc25a46 Nudt4 Gadl1 Klf11 Dapk1 Nampt Trib3 Palm2akap2
LOC102547700 Lcp2 Stbd1 Pcsk6 Phf14 Sds Gart Mfsd2a Dst Atp1b1 Zc3h6 Sqle Pdp2 Aldh18a1 Rc3h1 Polr2m Atp8b1 Nsun4 Fkbp5 Fam216a Appbp2 Ppil4 Mkrn1 Lrrfip1 Siglecf
Sdsl Cd320 Pabpc1l2a Crls1 Slc25a25 Hccs Eif1a Ptpn4 Kdm1b Dph5 Cdc73 Pcsk9 LOC100912041 Dnajc5 Etfrf1 Syne1 Ndufaf4 Epha6 Fmo5 Itpr1 LOC102550246 Hmgcs1 Gpcpd1 Gjb4 Cpsf6
Rbm48 Cars1 Arrdc4 Lgalsl Magi3 Aass Atpaf1 Bcat1 Klf10 Dcaf13 Tmem11 Flad1 Ebf4 Scrn3 Mlph Adamts7 Inhba Ankrd44 Rsbn1 Cpt1a Slc25a15 Otub2 Polg2 Nifk Vav2
Homer1 Dpy19l4 Chsy1 Cmc1 Dhrs3 Wasl Zfp639 Mbtd1 Cyfip2 Me1 Ero1b Stk4 Bckdhb Fgl2 Slc16a10 Ablim1 Fdft1 Cirbp Prelid3b Cks1b Prelid2 Idh3a Tmed5 Fbxo33 Ccdc125
Cxcl10 Snx14 Pla2g12a Fzd4 Nnmt Wsb1 Sit1 Ube2g2 Ppargc1b Trim36 Kif21a Slc39a10 Chn2 Rab30 Hnrnpa2b1 Cyp2j4 Myo1b Frs2 Nus1 Ccar1 Dhx36 Simc1 Cct8 Lamc1 Emc6
Csf2 Mvd Nup35 Nap1l1 Plin2 Sik2 Azin1 Zfp180 Csgalnact2 Hes6 Nradd Acyp1 Hps6 St3gal1 Slc7a2 Ddx21 Tent4a Exph5 Dimt1 Pde4b Ppif Tmem64
